WDFY1
Homo sapiens, Harmonizome dataset CM4AI KOLF21J CRISPRi Gene Perturbation Atlas

WD repeat and FYVE domain containing 1. The protein encoded by this gene is a phosphatidylinositol 3-phosphate binding protein, which contains a FYVE zinc finger domain and multiple WD-40 repeat domains. When exogenously expressed, it localizes to early endosomes. Mutagenesis analysis demonstrates that this endosomal localization is mediated by the FYVE domain. [provided by RefSeq, Jan 2015] (NCBI Entrez Gene Database, 57590)

Set type: gene perturbation
Association: gene-gene perturbation associations by differential expression of gene A following perturbation of gene B
Measurement: gene expression by RNA-seq

Increased expression (229):
SLC5A8, NMBR, PSORS1C1, SRPK3, SYNGR4, CARD16, LONRF3, CNTFR, PROB1, CELF3, TG, JCHAIN, SLC25A41, SPINT4, RPA4, PECAM1, CCN5, SLC22A11, SCN10A, CLCA1, CEBPE, ANXA8, GATA1, SFTPB, FAM131C,
MS4A5, UGT2A1, C9orf152, GPR132, MAGED4, LTF, GRP, GMNC, AANAT, CEACAM20, CAPN9, IQCF3, MYOZ2, NEUROD4, PASD1, GPR37L1, GAD2, LY6H, ITIH3, AMPD1, ACY3, HMX3, CYP27B1, IL33, SUSD2,
USP26, ANXA13, HTR6, TBX5, SRMS, APOBEC4, TMPRSS11F, NTRK2, HNF4A, ACR, SLC22A16, FAM153A, ELAVL4, PCDHA2, MAP1LC3C, ZIC4, SCG2, FBXL8, ADAD2, GPR21, OLIG2, DMRTC1B, PLCH2, LYVE1, PAX8,
MUC5B, CDKN2A, TMEM191B, DDN, KRT23, SCGB3A1, TXNDC8, TMEM176B, C1QTNF1, GOLGA7B, OR52N5, RETN, CRYBA1, VSTM1, DMRTA2, UTS2R, TBX1, CHRNA1, KLK3, FBXO40, PCDHGA2, BNIP5, DRD5, ENTPD2, RSPH10B,
LARGE1, NIPAL4, SERINC4, PRSS37, PENK, GOLGA8M, SPMIP1, ETDC, REELD1, DRC1, DEFB109B, CNR2, OPALIN, MEIS1, CFAP97D2, SMIM31, OR52N4, CFAP206, CATSPERZ, RBBP8NL, SLC38A3, CCDC187, WFDC9, GPRC5A, KRT15,
ONECUT3, RORC, TSPAN32, TMPRSS13, ACSM1, RAX2, C5AR2, GH1, RNF222, RERGL, ITPKA, ANKRD2, SLX1B, PADI1, TCN1, ZNF726, ROPN1B, PMP2, HCRT, EFCAB3, CTAGE9, LORICRIN, NXNL1, TPSG1, CLRN2,
GBP1, EMX2, ZNF132, DDC, PCDHGA9, FLT3LG, PNLDC1, NDNF, LIPG, LRRC69, EZH2, KLHDC1, SCRT2, SYT1, CADM1, BRD10, RPSA2, SEPHS1, HEBP2, GCN1, BRCA2, NFE2L3, PNN, GGA2, SPG7,
TSBP1, SRR, PGPEP1, SMTN, KCNK7, FAM78A, PGM2L1, ZNF100, TUBA4B, AGPS, C1orf146, SPINK1, SLC25A34, PTK6, ADAM8, CDHR1, RPE, PSMB1, PARD3, ARFGEF3, C9, CFAP54, POC1A, STX19, NOVA1,
MIMS2, JMJD1C, RYR2, RERE, DACT1, TUBGCP3, SLC37A1, GDPGP1, SIAE, FBXW2, MYL12B, HGSNAT, CARNMT1, LRRC55, FNBP4, CNGA4, WWP2, ERI2, SYT9, STK11IP, LYST, INPP4B, STRN3, DPH6, TRNT1,
PIGL, ZNF282, IGF1R, PEDS1

Decreased expression (152):
STOML1, PON1, CD160, ENPP3, ANKRD33, PCDHA5, SLC25A14, ASB12, MYPN, EDAR, CALCA, NR1I3, HTR4, CYP3A43, LGALS9, HBZ, GNRH1, SLC22A7, RAMP3, FLI1, LEP, TMEM221, CSTL1, FOXA2, PITPNM3,
PCDHGB2, HSPB6, NYX, OR52E5, BDKRB2, RPS2, LRP2, GIPR, OBI1, UBE2L5, PLEKHN1, DSC1, INSL6, CCDC121, SH3TC2, ENTPD3, SYT15, CUEDC2, SUMO4, SGK2, CLPSL1, UBIAD1, SULT2B1, LINC02762, GUSB,
TRMU, OR1F1, RFX7, IL4I1, RSKR, RPL28, LOC124904542, TAMM41, KCNH8, TP63, SMC1B, LUC7L3, PFN1, RPS17, KLHDC3, GMPR, ARHGAP42, GOLT1A, WDFY1, CAMTA1, CIAPIN1, NPIPA2, MOSMO, SPTY2D1, SYNE4,
PTCH2, AOC3, P2RY8, ZNF296, DNAH9, PCDHB2, PLD5, LHX6, BBS5, SMIM10, DDX20, GPRC5C, SERPINB9, RPRD1B, CYB5R2, RPS6, ZBTB5, CCL26, SPON2, BOLL, OR2AG2, BMP2, PCDHA13, C17orf107, EIF4EBP2,
BMERB1, RPS28, FIBP, SPAG17, ZNF365, LRRC19, GLO1, PCIF1, TPT1, CDK5RAP3, MGAM, PANO1, PLD6, GSR, RAB11FIP4, PIP5K1C, ZRANB2, RPL13A, KIF3A, ZNF329, NDUFV3, ELF1, MYCBPAP, TPRKB, C2orf15,
SMAP1, CHRAC1, PHAX, THAP12, FUCA2, SOD3, DOCK8, NEK10, TOMM70, ATG4C, MFSD2A, PIGU, ABTB3, MRPS18C, SNRPF, NUS1, FAM221A, OGDH, PCTP, ZC3H15, CCDC106, SLC25A4, NCSTN, SUSD4, ATOX1,
AMOTL2, MCMBP
